Set: CRCGN015_MCF10A.TP53.M_24H:M06
Species: Homo sapiens
Database: Harmonizome dataset Carcinogenome Chemical Perturbation Carcinogenicity Signatures
Description: dimethyl hydrogen phosphite 11.14 um perturbation at 24 h in MCF10A.TP53.M (Carcinogenome)
Set type: small molecule perturbation
Association: gene-small molecule perturbation associations by differential expression of gene following small molecule perturbation
Measurement: gene expression by L1000 assay

Increased expression (33):
KDM5D EIF1AY DDX3Y USP9Y CXCL2 ST3GAL5 CDCA4 ADGRE5 CASP2 ZFY FGFR4 MTA2 ACAA1 UTY NLGN4Y SSR3 CNRIP1 TPD52L2 RPS4Y1 KAT6B COPS7A HBB WDR76 MDM4 RBBP5
SBNO1 MCUR1 LUM SNCA HBA1 SPARC TIMM22 WDR43

Decreased expression (27):
- SMC1A (structural maintenance of chromosomes 1A)
- KDM5C (lysine demethylase 5C)
- LOC124905557 (eukaryotic translation initiation factor 1A, X-chromosomal)
- PUDP (pseudouridine 5'-phosphatase)
- UBA1 (ubiquitin like modifier activating enzyme 1)
- KDM6A (lysine demethylase 6A)
- ZRSR2 (zinc finger CCCH-type, RNA binding motif and serine/arginine rich 2)
- NT5DC2 (5'-nucleotidase domain containing 2)
- USP9X (ubiquitin specific peptidase 9 X-linked)
- PNPLA4 (patatin like domain 4, phospholipase and triacylglycerol lipase)
- DDX3X (DEAD-box helicase 3 X-linked)
- CD320 (CD320 molecule)
- BASP1 (brain abundant membrane attached signal protein 1)
- OFD1 (OFD1 centriole and centriolar satellite protein)
- GRWD1 (glutamate rich WD repeat containing 1)
- PIR (pirin)
- KCNK1 (potassium two pore domain channel subfamily K member 1)
- PRSS22 (serine protease 22)
- RAB9A (RAB9A, member RAS oncogene family)
- RAD54L2 (RAD54 like 2)
- TMEM231 (transmembrane protein 231)
- SPA17 (sperm autoantigenic protein 17)
- CDK16 (cyclin dependent kinase 16)
- SEPTIN6 (septin 6)
- CYTH2 (cytohesin 2)
- AGA (aspartylglucosaminidase)
- STS (steroid sulfatase)
